Rnaseq Prostate Cancer Stem GSE134428 1
Homo sapiens, Enrichr library RNAseq Automatic GEO Signatures Human

Study: GSE134428
Set type: genes differentially expressed between conditions of a GEO RNA-seq study

Up-regulated or higher (250):
ABI3BP AC104532.2 AC243587.1 ADAM15 ADGRL2 ADIRF AHNAK2 AIFM2 AK4 AKR1C3 AKR1C7P ALDOA ALDOC ANKRD30A ANKZF1 ANXA6 APLN APLP1 ATP1A3 ATP6V0A4 ATP6V0C ATP6V0E2 B4GALNT1 BAIAP2 BCHE
BCKDHA BEND5 BLVRB BNIP3 BOC BSCL2 C1S CA9 CALB2 CAMK2B CASP14 CBR3 CCDC141 CCDC69 CCL26 CCT7P2 CD68 CDA CDK5 CEACAM5 CEACAM6 CHRM3 CICP3 CIMAP1D CLCN1
COL5A1 COL6A2 CPEB1 CPZ CST1 CST4 CSTB CTD-2319I12.10 CTSA CTSD DDX41 DEF6 DEPP1 DPF3 DPYSL2 DPYSL4 DTX2 DUSP13B DYNC1I1 DYSF ECM1 EEF1A2 EFR3B EGFL7 EIF1AXP1
EIF3CL ENO2 FAM156B FAM162A FGFBP1 FLNC GAA GABRA3 GABRP GALNS GALNT4 GAPDH GIPC3 GNB2 GPI GRN GYS1 H3P6 HECW1 HHLA1 HK2 HMGN2P5 HOXB13 HSPB8 HSPG2
IFI16 IFI27 IGF2 IL17RC ITPR1 JSRP1 KANK3 KCNAB2 KDELR3 KDR KIF12 KLK5 LCN2 LDHA LGALS3BP LHX2 LLNLF-173C4.2 LPXN LRP1 LRWD1 LY96 MAGEA6 MAGED4 MAGED4B MAN2B1
MAP1B MARCHF4 MAST2 MCOLN1 MFGE8 MGLL MICOS10-NBL1 MIF MLLT11 MMP1 MMP14 MNMIP1 MOSPD3 MRPS6 MUC1 MUC16 MUC3A MVP MXRA7 MYRF NDNF NDRG1 NEFL NGEF NIM1K
NPLOC4 NRN1 NTNG1 NUDT11 NXPE3 OLFM2 P4HA1 PANX2 PC PCNPP1 PCSK1N PDLIM4 PFKFB3 PFKP PGAM1 PGK1 PGM1 PHLDA2 PLAT PLD3 PLOD1 PLTP POLR2J PPFIA4 PRADC1
PRPH2 PSMD4P1 PTPRN PWP2 QSOX1 RASA4 RFX8 RIMKLA RP11-159J3.1 RP11-212D19.4 RP11-298A10.1 RP11-298A10.2 RP11-61L23.2 RP11-762I7.5 RP11-834C11.12 RPL23AP4 S100A5 SACK1A SAP30 SCNN1B SCNN1G SECTM1 SEL1L3 SEMA4B SEPTIN5
SERPINA1 SERPIND1 SHC1 SLAMF9 SLC16A3 SLC2A1 SLCO4A1 SMAD9 SMIM11B SOD3 SPAG4 SPDEF SPDYE6 SPHK1 SPNS3 ST3GAL1 STBD1 STC1 SYDE1 TALDO1 TBX20 TBXAS1 TCAF2 TCF19 TFF2
TGFB1 TM9SF1 TMCC2 TMEM154 TMEM200C TMEM63B TNFRSF6B TNFSF9 TNIP1 TPI1 TRIM6-TRIM34 TSPAN1 TSPAN9 TUBB4A TXNRD1 UCHL1 ULK1 URGCP-MRPS24 USP5 VLDLR VSIG1 VSTM5 WBP2 WFS1 ZSCAN18

Down-regulated or lower (250):
CCDC40, RP11-631M21.7, TSPAN2, OTOP2, STON1-GTF2A1L, H2BC18, PADI2, BDNF, EMB, SET, PNISR, FGF21, RP11-32B5.1, H3C15, ENAM, SULF1, ABCE1, ZFYVE16, REL, H3C14, PLGLB1, IL24, CHD7, AC241585.1, PCDHGB6,
DDX21, VRK2, SLC6A12, VGF, FABP4, ZNF14, EFNB2, LPCAT2, RBM6, RASL11B, RP4-803A2.2, NUS1P1, MCF2L, LUZP2, LA16C-306E5.2, MBNL3, COL4A4, PCDHGA9, AC112229.1, MGP, KBTBD11-OT1, GARIN1B, MMP28, COL7A1, ESF1,
KLF9, VGLL3, IRX2-DT, MBIP, GPCPD1, EIF1AX, SLC22A3, NADK2, ZNF507, POTEI, PAPPA, TAF4B, LST1, PCF11, NR1H4, DKC1, SLC4A4, C21orf91, DMBT1, SMIM11, NUP210L, UPF3A, E2F5, SRCIN1, RPA4,
ZNF117, COL4A3, ALDH16A1, IGFBP5, KCNK5, APOF, ZNF844, TRPC6, ALAS2, HNRNPH3, RBM41, ZNF614, LDHC, SMN1, SDC2, STX19, RP11-582E3.4, ARL9, UGT1A7, LRRC49, ROCK1P1, CHM, RP5-1022E24.6, NPIPB9, CICP7,
BOLA2P2, PZP2P, RP5-961K14.2, PLXNB1, CXCL9, RP11-667F9.1, ASS1P2, BTG2, ITGB6, CHORDC1, LYAR, HNRNPA3P9, NPIPP1, RRP15, TOMM20L, H2BC8, LRRCC1, KRTAP5-1, TYRP1, ATP2B1, PKDCC, SYT12, SLITRK6, HNF4G, MMRN1,
ZFAND1, MS4A7, SOSTDC1, DNAH17, ABHD13, PLAC8L1, RP11-6L6.2, TAS2R18P, CWC22, CACNA2D1, RBAK, ARL14EPL, HIVEP1, NECAB1, DOCK2, EIF5B, RAB39B, EGR1, VIPR1, HOXB9, ABCA12, RYBP, TDG, SMC5, ARL14,
VCAN, TRAF1, BRWD3, RNF128, LRAT, RGR, GUSBP3, ZNF22, ERV3-1, HBG2, YTHDC1, EPB41L4A, DHRS2, SPATA25, CCDC78, OR7E39P, HTATSF1, ITGAV, RIDA, ZCCHC18, LTV1, SMG1P7, SNAPC1, OR2A20P, FAM169A,
ZFC3H1, MUC4, ZNF426, CYP1A1, GNB3, SLC22A2, IFT74, ITGB3, MBTPS2, TGFB2, TC2N, ZNF248, HAPLN1, SNX18P3, THUMPD2, RP11-15J10.1, THBS2, KMO, LYPD6, ADGRA3, RIPOR2, PUM3, H2BP1, BAAT, CAMK2N1,
FRMPD4, ZNF354A, PDE10A, KAZN, PPFIBP2, KANSL1L, FLT1, TAPBPL, EPHA4, CRACD, HMGB1P1, FNDC7, ZNF860, ZNF92, RRAD, NUCLEOLIN, SLC7A2, FCGR1BP, MMP8, ZNF350, CCNJ, VWDE, SP4, TP63, NTF4,
RP13-210D15.8, POC1B-GALNT4, H3C10, ZNF146, PHF10, CYP1B1, GASK1B, ZNF518B, RNF138, TRIM31, RPL29P19, ZC3H8, NUTM2B, CREB5, ADAM23, PHF14, FCGR1A, CTAGE7P, MYOM1, N4BP2, PTPRG, SENP3-EIF4A1, PSCA, ENPP5, AC005154.8
